# Sunitinib_LS 180

Organism: Homo sapiens
Source: Harmonizome dataset Tahoe Therapeutics Tahoe 100M Perturbation Atlas
Set type: drug perturbation
Association: gene-drug perturbation associations by differential expression of gene following drug perturbation
Measurement: gene expression by RNA-seq

Sunitinib perturbation in LS 180 cell line (Tahoe Therapeutics)

Increased expression (100):
MDM2 DSCAM EREG RNF43 ZFAND3 ZFC3H1 TNFRSF10B BTBD9 ADAM17 USP34 PICALM PNISR ACSS2 PTEN PPP6R3 ARHGEF12 PLAUR GFPT1 RABGAP1 ESRP1 OGA MON2 VDR TMEM263 NEK7
GPCPD1 TNKS DERA PTPRJ MINK1 DHFR TUBE1 NKD1 AVL9 FAM13A PHC3 XRN1 CCNG1 ARL15 CASC3 CDPF1 NBAS ITFG1 CCPG1 RELCH INSIG1 WDR11 EXOC1 AUH CARD16
FUT3 EP300 ASNS NEBL SRP54 RNF145 CDK19 GOSR1 ZNF160 TENT2 TOM1L1 PRAG1 MED13L GAK HBS1L MBD5 CAPZA1 TNS4 KDM4B CRLS1 TMEM87B COPA SHB BNIP2 WASHC4
ARFGAP1 KDM7A HEATR5B ZMYM2 SPRED1 RSRP1 MAP3K2 TBC1D22A VMP1 FNIP1 MLPH FDPS CARS1 EPC1 CDK5RAP3 FBXO42 TM9SF3 PTCH1 AP2A2 GNA13 ELF3 RIC1 B4GALT5 RASSF3 MYSM1

Decreased expression (100):
PTMA, TMSB10, HSP90AA1, HSP90B1, RPS6, NPSR1, GAPDH, KRT18, RPS8, ATP1B1, RPL23, LDHA, RPS19, TPT1, RPLP1, ALCAM, SLC12A2, HSPD1, EZR, RPL37A, ACTG1, RPS3, ENO1, HSP90AB1, RPL12,
RPS12, ITGA6, RPL36, FTL, RPL26, RPL35A, GMDS, S100A6, TPM4, NALF1, RPL34, PABPC1, MUC6, CD55, HSPA5, KRT8, MT2A, LOC102724023, RPL11, PGK1, LMNA, RPL19, RPL5, GRIN2B, POTEF,
RPL18, RPL13A, RPLP2, RPS17, RPL7, RPL9, LMO7, TPI1, RPL31, KRT19, MUC5AC, ASPH, LOC112694756, NPM1, PKM, AHNAK, ANXA1, NAP1L1, LGALS3, DNAJC5, RACK1, MYO1E, RPS23, PTPRK, YBX1,
PDE4D, SERBP1, HMGA1, CALR, GREB1L, EEF2, CALM1, RPS29, RPL17-C18orf32, FAT1, RPL32, RPS24, RPS27, RPS27A, S100A10, RPLP0, HNRNPA2B1, RPS25, HMGB1, EMP1, TUBB4B, RPL37, CANX, EIF4G2, DSPP
